# nocodazole

Organism: Homo sapiens
Source: Harmonizome dataset LINCS L1000 CMAP Chemical Perturbation Consensus Signatures
Set type: small molecule perturbation
Association: gene-small molecule associations by differential expression of gene following small molecule perturbation
Measurement: gene expression by L1000 assay

A member of the class of benzimidazoles that is benzimidalole which is substituted at position 2 by a (methoxycarbonyl)amino group and at position 5 by a 2-thienoyl group. It is an antineoplastic agent that exerts its effect by depolymerising microtubules. (Chemical Entities of Biological Interest Ontology, CHEBI_34892)

Increased expression (1):
PLK1
